# Valdecoxib_NCI-H661

Organism: Homo sapiens
Source: Harmonizome dataset Tahoe Therapeutics Tahoe 100M Perturbation Atlas
Set type: drug perturbation
Association: gene-drug perturbation associations by differential expression of gene following drug perturbation
Measurement: gene expression by RNA-seq

Valdecoxib perturbation in NCI-H661 cell line (Tahoe Therapeutics)

Increased expression (100):
- RBM33 (RNA binding motif protein 33)
- HNRNPU (heterogeneous nuclear ribonucleoprotein U)
- TBC1D12 (TBC1 domain family member 12)
- HSP90AB1 (heat shock protein 90 alpha family class B member 1)
- YWHAE (tyrosine 3-monooxygenase/tryptophan 5-monooxygenase activation protein epsilon)
- SMCHD1 (structural maintenance of chromosomes flexible hinge domain containing 1)
- TENM2 (teneurin transmembrane protein 2)
- NPM1 (nucleophosmin 1)
- HNRNPA2B1 (heterogeneous nuclear ribonucleoprotein A2/B1)
- GPC3 (glypican 3)
- IPO7 (importin 7)
- SPAG9 (sperm associated antigen 9)
- OSBPL9 (oxysterol binding protein like 9)
- CRY1 (cryptochrome circadian regulator 1)
- PNN (pinin, desmosome associated protein)
- HNRNPH1 (heterogeneous nuclear ribonucleoprotein H1)
- IGF1R (insulin like growth factor 1 receptor)
- EGFR (epidermal growth factor receptor)
- ID2 (inhibitor of DNA binding 2)
- ANLN (anillin, actin binding protein)
- CANX (calnexin)
- UTRN (utrophin)
- POTEF (POTE ankyrin domain family member F)
- NOLC1 (nucleolar and coiled-body phosphoprotein 1)
- MRPS30 (mitochondrial ribosomal protein S30)
- CTNNB1 (catenin beta 1)
- USP15 (ubiquitin specific peptidase 15)
- MYL6 (myosin light chain 6)
- SIK3 (SIK family kinase 3)
- STAG2 (STAG2 cohesin complex component)
- WDR43 (WD repeat domain 43)
- HSPD1 (heat shock protein family D (Hsp60) member 1)
- MORF4L1 (mortality factor 4 like 1)
- FUBP1 (far upstream element binding protein 1)
- MKLN1 (muskelin 1)
- CSDE1 (cold shock domain containing E1)
- SLMAP (sarcolemma associated protein)
- ARB2A (ARB2 cotranscriptional regulator A)
- SEMA3C (semaphorin 3C)
- HNRNPK (heterogeneous nuclear ribonucleoprotein K)
- KMT2E (lysine methyltransferase 2E (inactive))
- PSMD14 (proteasome 26S subunit, non-ATPase 14)
- GPATCH8 (G-patch domain containing 8)
- RTF1 (RTF1 homolog, Paf1/RNA polymerase II complex component)
- EIF4G1 (eukaryotic translation initiation factor 4 gamma 1)
- REL (REL proto-oncogene, NF-kB subunit)
- EPB41L3 (erythrocyte membrane protein band 4.1 like 3)
- PDS5B (PDS5 cohesin associated factor B)
- DNAJC3 (DnaJ heat shock protein family (Hsp40) member C3)
- THBS1 (thrombospondin 1)
- MKI67 (marker of proliferation Ki-67)
- ZNF280C (zinc finger protein 280C)
- PSME4 (proteasome activator subunit 4)
- ABTB2 (ankyrin repeat and BTB domain containing 2)
- ANXA5 (annexin A5)
- DSCAM (DS cell adhesion molecule)
- SENP6 (SUMO specific peptidase 6)
- RBM27 (RNA binding motif protein 27)
- AKAP13 (A-kinase anchoring protein 13)
- SAR1A (secretion associated Ras related GTPase 1A)
- SRSF10 (serine and arginine rich splicing factor 10)
- DMD (dystrophin)
- QKI (QKI, KH domain containing RNA binding)
- DNAJC10 (DnaJ heat shock protein family (Hsp40) member C10)
- EPB41L2 (erythrocyte membrane protein band 4.1 like 2)
- GPC4 (glypican 4)
- DNAJC5 (DnaJ heat shock protein family (Hsp40) member C5)
- SOBP (sine oculis binding protein homolog)
- PDE8A (phosphodiesterase 8A)
- MBNL2 (muscleblind like splicing regulator 2)
- EPRS1 (glutamyl-prolyl-tRNA synthetase 1)
- RAB30 (RAB30, member RAS oncogene family)
- NAA15 (N-alpha-acetyltransferase 15, NatA auxiliary subunit)
- CAPZA2 (capping actin protein of muscle Z-line subunit alpha 2)
- SGCG (sarcoglycan gamma)
- USP53 (ubiquitin specific peptidase 53)
- SRSF7 (serine and arginine rich splicing factor 7)
- MEF2A (myocyte enhancer factor 2A)
- ADAM9 (ADAM metallopeptidase domain 9)
- FAM168A (family with sequence similarity 168 member A)
- TNPO1 (transportin 1)
- ROBO1 (roundabout guidance receptor 1)
- CCNL1 (cyclin L1)
- KIF23 (kinesin family member 23)
- VCP (valosin containing protein)
- XPOT (exportin for tRNA)
- NOCT (nocturnin)
- ATAD2 (ATPase family AAA domain containing 2)
- XPR1 (xenotropic and polytropic retrovirus receptor 1)
- GNAI3 (G protein subunit alpha i3)
- HELZ (helicase with zinc finger)
- GRSF1 (G-rich RNA sequence binding factor 1)
- ZFAND3 (zinc finger AN1-type containing 3)
- NMT1 (N-myristoyltransferase 1)
- HSP90B1 (heat shock protein 90 beta family member 1)
- FBXO11 (F-box protein 11)
- POLR2A (RNA polymerase II subunit A)
- NUCB2 (nucleobindin 2)
- RINT1 (RAD50 interactor 1)
- GPBP1 (GC-rich promoter binding protein 1)

Decreased expression (100):
VIM, ERBB4, TMSB10, CADM2, RPS16, ADGRL2, COL11A1, IMMP2L, RALGAPA1, RPS8, MARCKS, PARD3B, COL5A2, PHIP, RPS6, RBMS3, GAPDH, SLIT2, RPL23, RPL35A, USP34, MDK, SIPA1L3, RERE, COL1A2,
BMPR2, GULP1, WSB1, PGK1, TENM3, FNDC3B, RPS13, FTL, RPL37A, NR2F1, TRIO, CTNNA2, CNRIP1, BACH2, RPS12, SMYD3, TOX, RPL37, TPT1, ANKRD12, CENPF, SETD5, ATP5F1B, NCAM2, PCLO,
PEG10, MEIS2, NTM, RPL5, CLTC, ITGAV, RPL19, RAB2A, URI1, ENO1, MED13L, GPHN, CUX1, ZEB2, RPL36A, RPS25, RACK1, BAZ1A, MBD5, UACA, PPDPF, SAMD4B, RPL11, FBXO17, SEMA3D,
RPLP2, FN1, RASAL2, PBX3, LYST, RPS19, PTMA, RAB7A, ARID4B, CAMTA1, ISG15, PLPP1, RPS3, GNB1, MRPS6, RPS21, PRTG, RPS27A, ERC2, RAD51B, P4HA1, MYO10, NHSL1, FOXJ3, SNX6
